Genes Changed In Human Asymptomatic HD Caudate Vs Control GSE129473
Homo sapiens, Enrichr library HDSigDB Human 2021

Study: GSE129473
Set type: gene signatures collected for Huntington's disease research
Resource: https://www.hdinhd.org/

Genes (20):
NLRP2, NFIL3, MAFF, BAG3, SERPINH1, DNAJB1, RGS1, HSPA1A, GPRC5A, HSPA1B, TMIE, ZC3H12A, STC1, ADM, NLRP7, SLC38A5, HSPB1, C5AR1, DYDC2, DDI2
